Gene set: TRIM27
Organism: Homo sapiens
Source: Harmonizome dataset CM4AI KOLF21J CRISPRi Gene Perturbation Atlas
Set type: gene perturbation
Association: gene-gene perturbation associations by differential expression of gene A following perturbation of gene B
Measurement: gene expression by RNA-seq
tripartite motif containing 27. This gene encodes a member of the tripartite motif (TRIM) family. The TRIM motif includes three zinc-binding domains, a RING, a B-box type 1 and a B-box type 2, and a coiled-coil region. This protein localizes to the nuclear matrix. It interacts with the enhancer of polycomb protein and represses gene transcription. It is also thought to be involved in the differentiation of male germ cells. Fusion of the N-terminus of this protein with the truncated C-terminus of the RET gene product has been shown to result in production of the ret transforming protein. [provided by RefSeq, Jul 2008] (NCBI Entrez Gene Database, 5987)

Increased expression (180):
PXDC1, ZNF436, P2RX1, ALB, CAMK2A, SLC51B, PRR35, PTGFR, PCDHA7, LRRIQ4, RUFY4, BHMT2, CST1, CSNK2A2IP, CLDN2, GSTT2B, DSG1, ALDH8A1, SMIM45, SMIM43, GOLGA6B, SOX14, CASP5, ZFP57, FGF21,
PVRIG, CARD16, DTHD1, PTPRC, GRXCR2, CCL5, TDO2, MFAP5, RPEL1, OR4D9, TREML1, SHE, CLEC5A, FABP12, B3GALT2, NOTUM, THRSP, REN, CA6, HCRTR2, LGALS2, PAX3, KCNJ9, ASPA, PCDHB10,
ACER1, ROPN1L, MCHR1, TMOD4, SEPTIN14, H2BC1, TLE7, TCIM, PLPP4, DUSP29, PEAK3, C17orf113, CIMAP1B, LINC02268, LOC114841035, LOC128125816, OTOR, FMOD, CEACAM7, CBLN3, SLC22A25, C10orf67, F8A2, NHLRC1, MIA,
TBX5, SAA4, OR10AG1, LRRC72, PNPLA1, ACE2, ABCA8, TMPRSS4, ANO3, TBC1D3L, LOC124909439, PCDHGA12, GOLGA8K, SPINK9, CDH19, PRIMPOL, RPS27, IFITM5, IL19, ANKS4B, RAB40AL, ERICH6B, BPIFB4, AKR1B15, DNAJB13,
RFX8, CDC20B, ADGRA1, PRSS2, CXCR6, C2orf66, FBXO47, KCNS1, CTSW, SLC6A20, OR4D2, SEL1L2, MYLK2, SERPINB5, ESPNL, PLA2G5, DMRTB1, ZIM2, KLK8, KLK4, TH, SCNN1D, HTR1B, B4GALNT1, PRSS38,
NT5C1A, ZNF132, PXT1, NUTM2A, CARNS1, RNF224, BCAS1, ZBED6, CLCNKA, LYZL1, IFNE, ADRA1B, SLX1B, GPRC5D, NKPD1, RAB7B, STOML3, CACNG3, PSMB10, DNAJC22, FRS3, PLA2G4E, DMTN, SULT2A1, KCNC2,
ESAM, GCKR, RDH13, CHDH, ZC3HAV1, SUGP1, TAGLN3, TIGD3, SNN, HLA-B, SH3GL1, FSD2, CC2D2A, H4C2, PRRT3, PRPF31, TLN2, DNAJA1, MBD5, IFT52, TULP4, MCM9, H1-2, KLHL22, IGF1,
TMEM154, CCDC88C, CSNK2A1, TBC1D10B, RHBDD1

Decreased expression (73):
CPEB1, CBY3, LOX, PCDHGA1, TTC29, ANKRD42-DT, NWD1, IL18R1, SPX, TMC2, GID8, LGI1, TMEM140, TMEM82, LOC107985101, DGAT2L6, TNS4, NRROS, HECTD4, LBP, RAB9B, CHADL, LRRN4CL, GBX1, LTB,
CELA2A, CHGB, SH3TC2, TRIM27, PPP1R3A, SLC67A1, TOR3A, ACMSD, IRF8, KBTBD12, GCLC, FAM3C, SHROOM4, ETFRF1, PPP1R16A, ZNF25, B4GALT6, TSPAN15, GHRHR, MCM3AP, SLC25A29, ATAD2B, ATP6V0A2, CD101, IQSEC2,
MATCAP2, WNT5B, DCP1B, RALGPS1, PPP1R18, C3orf52, INPP5F, DNAAF10, DAPK1, KAT14, MEX3C, TMED3, HROB, DEF8, EPHA3, FOXN2, ZFYVE16, CNDP1, SETDB1, ADM, TIPARP, DNAH9, MAT2A
